Organism: Homo sapiens
Source: Harmonizome dataset Carcinogenome Chemical Perturbation Carcinogenicity Signatures
Set type: small molecule perturbation
Association: gene-small molecule perturbation associations by differential expression of gene following small molecule perturbation
Measurement: gene expression by L1000 assay

Increased expression (56):
CDPF1 PNKP C2CD2 MLLT11 UBQLN2 AMDHD2 CLPX INPP4B ADO CNPY3 STXBP2 CHMP6 ADRB2 PPP1R13B CYCS STIMATE TIAM1 CHN1 PLSCR3 MCUR1 FPGS GPHRA ODF2 IER3 FOSL1
ANKRD10 BZW2 PRKAG1 MPC2 SLC2A14 DIPK1A KLHL21 ERCC2 UAP1 MAP9 SKIC2 TTI2 TGFBR2 FAM131B PGAM4 RANBP9 FIS1 CEP57 UGGT2 SQOR TPM3 ZNF195 CERS2 PLK3 PLEKHO1
BMP4 RALGDS TUBB6 HCFC2 DDIT4 GPX7

Decreased expression (43):
PPP2R5E LSM5 ZMIZ1 DNAJA3 ABL1 CCNB2 PSRC1 IARS2 MAPK13 TLE1 PKIG CASP7 HSPB1 SUPV3L1 WDR7 SNX11 NAV2 SPAG4 HMGCR DDX10 GET1 RASL12 DAAM1 PDSS2 OIP5
CDCA8 AVL9 OXA1L SEC61G NOD1 STIL RSBN1 SLC25A13 FADS2 NDUFB6 GGCT ATG4A RPAP1 WDR45B LOC107986346 ZHX2 NSF TERF2

Gene set: CRCGN014_HEPG2_3H:L10
DMBA 39.6 um perturbation at 3 h in HEPG2 (Carcinogenome)
